# CHEK1.CHEK2 LJP002 MCF10A 24H:BRD-K03063480-001-01-7:10

Organism: Homo sapiens
Source: KEA3, L1000FWD kinase drug targets library
Content: genes that change under drugs that target the kinase (L1000)

Genes (424):
RBM47, CADM1, TLCD3A, PAN2, SPARCL1, IGHM, ASRGL1, LITAF, STOM, FLNB, SLAMF7, RAP1GAP2, AREG, SIPA1L1, PPP1R3C, ZFPM2, CHST2, COL5A2, BEX4, FAM171A1, BAG3, CXCR4, PARP1, CNR1, ST18,
SPOCK1, AKR7A3, CCNA1, DNAJB9, KCTD12, TCF4, CDH5, JAK1, ALOX5AP, TNFAIP2, DDB2, CLU, RDH11, CX3CR1, S100A11, GABARAPL1, DUSP1, TUSC3, HAPLN1, ALDH1A1, CSGALNACT1, SOX9, MAP1LC3B, NMU, BRINP3,
COLEC12, CALM3, MELK, BAD, MICAL2, NT5E, S100A9, FGF13, LMO4, CRAT, TENT5A, SMAD3, CD302, TFAP2B, PWP1, TMBIM1, CDH1, CILP, VDAC1, RFC5, SLC27A2, IGSF1, PLXNC1, MARS1, SLC1A4,
TBC1D9, IFI30, CCND2, DKK1, SARS1, SHMT2, AOC1, MS4A3, TNFRSF12A, BASP1, MEX3D, SCD, MMRN1, TNFAIP6, MAPT, ENC1, ZFP36L1, SPRY2, SWAP70, TPPP3, WARS1, PIK3C2B, NCAM1, ADGRF5, HIGD1A,
PSD3, RBMS1, PHGDH, ASNS, FANCG, MCM10, RCAN1, MAOA, NPL, AKR7A2, MCUR1, KRT4, SLC29A1, KCNJ2, SLC6A14, CELSR1, PDE4DIP, FJX1, DEFB1, MUC16, DSG2, CETN2, SEC61G, SPINK2, CCPG1,
SRGN, CEP57, PECAM1, PDXK, PLIN3, UBE2M, HELLS, XIST, VEGFB, ENPP1, LMNB2, TMBIM6, CDKN2A, SLC14A1, KDM5D, GALNT2, JAG2, SLC7A11, SLC11A2, GSTT1, DBI, FBLN1, FCER1A, LTF, PRUNE2,
VCAN, HERPUD1, ELL2, NELL2, SHOX2, NR3C1, NT5DC2, SRSF11, GARS1, TBC1D4, IFI44L, BCAM, HEY1, FOSL1, ABCA8, NTRK2, TCEAL2, PIR, FOXL2, TPBG, S100P, CALR, CHN1, LAPTM4B, ATF4,
ABAT, TXNIP, TENM1, H2BC12, NOSIP, RELN, GADD45A, CLC, ARPC1B, IARS1, DHRS2, PKD1P1, TP53I3, MKKS, OSMR, AK4, GLUL, ACAA1, SNX7, CLIC4, SLC7A5, TRIM22, ATP2B1, CXCL14, CD38,
ABCC6, PDCD6, VWF, TES, FERMT1, RAB40B, WNT4, PSAT1, FOLR1, SLC20A1, PROM1, PTDSS1, SFTPA2, GOT1, NUDT9, DUSP3, CYP4B1, KYNU, KCNMA1, BTG1, IFIT3, ALDH2, TNFRSF10B, CEACAM6, RPS11,
TST, GPX2, RGS2, ICAM2, PLBD1, TNFRSF11B, UAP1, DDX3Y, FBXO21, XBP1, PRNP, ANP32E, OBSL1, CBS, ANXA1, SH3BP4, SLC30A1, PRORP, TCF7L2, SPRY1, RTN4, TACSTD2, POLD4, FEN1, ELOVL5,
RPS4Y1, CXCL13, KRT13, TGFBI, PLCB4, MTSS1, FABP7, MSL1, TIMM22, TFAP2C, TCN1, S100A12, FN1, NPEPPS, PDLIM4, CKB, MMP12, SDC2, PRSS3, WFDC2, PDGFRL, LRP2, WT1, GSTA1, SERPINA3,
EGFL6, TREM1, CST3, ANXA4, GRN, RAC1, PEG10, TNIP1, HES1, AQP3, LEPROT, MAPKAPK5, PPM1H, OAS1, PARP2, UBE2S, CCT2, BPHL, TBX2, NFATC3, GREB1, RIN2, RGS1, TUBGCP3, CLPX,
POLE2, SLC38A1, VEGFA, UBE2Z, KIZ, PMP22, AMIGO2, CHI3L1, SFTPC, GPRC5A, MCM3, TMX4, DYRK2, RPS27L, EPHX1, HBD, SPON1, SMOX, FABP5, INHBA, RAPGEF5, SOX17, CLGN, TFRC, SULF1,
GCAT, CCR2, EIF5A, UPP1, TM9SF3, CXCL8, HLA-DRA, ZNF587, DLC1, CIAPIN1, ATP6V1G1, APOD, OLFML3, PTP4A3, BDH1, SLAMF1, DYNLT1, GAP43, GEM, IGFBP4, CLEC2B, SFN, G0S2, NBR1, UBE3B,
CAP1, PDLIM1, GLIPR1, NRIP1, CDKN1A, FBXL12, LDLR, CPE, BSCL2, AKAP17A, RASSF2, HLA-DQB1, CRABP2, CTBP2, PELI1, GSTZ1, EIF1AY, SCG5, PMEL, EIF5, C2CD2, PHIP, PAX5, ITM2A, THBS4,
EIF1, PLAAT3, SLPI, SERPINA1, HHEX, HLA-DQA1, CD24, LMO3, TRIM33, CCL18, ARMCX2, IGF2BP3, LYZ, KLF4, POLG2, HSPA1A, EPCAM, DDIT3, EFEMP1, REG1A, MYB, SPATA20, WASHC4, CCK, DPP8,
PRAF2, MIR22HG, TMEM14A, MSLN, POGLUT2, DLX2, KCNK1, NXN, TNFSF10, SERPINE1, IGHD, PLPP2, WEE1, PLOD2, GPX3, NBL1, CANT1, FEZ2, HINT1, CD36, NR2F2, HOPX, DACH1, MTHFD2
